# Valproic Acid-1340 mg/kg in Water-Rat-Liver-0.25d

Organism: Rattus norvegicus
Source: Enrichr library DrugMatrix
Set type: genes differentially expressed in rat or human cells and tissues after a compound
Resource: https://ntp.niehs.nih.gov/drugmatrix/

Up-regulated or higher (326):
Ces1c, Rps17, Ldhal1, Atp5pb, Dusp2, Retreg1, Nptxr, Hadh, Nupr1, Chrna1, Acaa1b, Grm7, Inpp5b, Sert1, Slc38a2, Selenof, Hrk, Ilk, Vamp4, Cd63, Ceacam9, Mst1, Mfsd2a, Pcna, Ugt2b15,
Gstt3, Hspa8, Nqo1, B3gnt7, Ephx2, Rbm25l1, Arf5, Gzma, Bex3, Setd1a, Mrpl42, Hmga2, Akap4, Npm1, Kti12, Tmem14c, Slpi, Capn15, Rhoc, Shmt2, Gadd45a, Icam1, Gldc, Cyp1b1, Pah,
RGD1561181, Mgat3, Glod5, Tprg1l, Slc7a7, Septin5, Pgap6, Slc10a1, Acads, Vps29, Atp1a3, Sec11a, Vps33b, Glyatl2, Gpha2, Sod1, Fbxw5, Cyp1a1, Plpp2, Cfi, Rab5if, Leng9, Cdv3l1, Fahd2a, C18h18orf32,
Ghdc, Grp, Foxa3, Capn9, Cyb5a, Cox7b, Zfp787, Zfp354a, Itih3, Ppp4r3a, Akr1c14, Suclg1, Smad5, Usp2, Isca2, Gstm1, Pbld1, Gc, P2rx2, Spon2, Slc4a1, Pla1a, Slc25a20, Cyp1a2, Selenop,
Crmp1, Tnf, Dus1l, Pnpla2, Cyp7a1, Ap2b1, Vmp1, Slc14a2, Atp5f1a, Zeb1, Rab17, Pon1, Asgr1, Polg2, Psat1, Faap24, Cxcl16, G0s2, Odc1, Bckdhb, Rpl23, Slc25a33, Slk, Pecr, Olr1,
Sars1, Ephx1, Slc3a2, Grem1, Vps51, Pold4, Tpsb2, Kcna2, S100b, Alas1, Jagn1, Avpr1a, Myo9a, Hspb3, Gars1, Hsd17b2, Asxl1, Tmem256, Foxn3, Syt11, Perp, Pttg1ip, Tacr1, Csad, Cdc45,
Crot, Kcnt1, Pgrmc1, Ehhadh, Pxmp4, Pfdn1, Pnp, Flna, Rbm8a, Pip5k1c, Acsl4, Trnt1, Mrnip, Adra2b, Stat3, Popdc2, Mmp2, Mrps23, Pgcka1, Gorasp1, Psmd6, Wfdc2, Cyp3a18, Adora1, Inhbe,
Naxd, Adra1b, Muc17, Rai14, Creb1, Rps10, Hp, Mag, Smim14, Nedd8, Cth, Tnfrsf11b, Ran, Eif2s2, Tm4sf4, Abi1, Serpini2, Isg20l1, Tln2, Sult1e1, Nudt7, Msrb1, Ibsp, Rps20, Eci3,
Cox14, Rrp7a, Baat, Prap1, Tat, Ppcs, Rack1, Rps3a, Pfdn5, Herpud1, Eif2s1, Sh2b1, Itih4, Prpsap2, Clpp, Plrg1, Mbd3, Arhgap8, Ppm1f, Mpst, Inmt, Slc7a9, Mtarc2, Sstr2, Katnbl1,
Ccl22, Mapk14, Slc7a12, Acaa2, Ccng1, Slc6a18, Rpl10a, Pabir1, Pccb, Chst10, Suox, Neu2, Ube2g2, Pld2, Cpn1, Rpl39, Ddx24, Nradd, Nme3, Vdr, Ppp1r3c, Eef1b2, Vipr1, Sms, Iars1,
Acadl, Psmb3, Fabp7, Adora3, Alb, Abtb2, Lage3, Arhgef7, Rps19, Adam10, Banf1, Pkd2, Gfra3, Tcp1, Cyp2e1, Mat1a, Nlgn2, Rpsa, Papss1, Hikeshi, Cyp2c6, Pcmtd2, Gpr176, Slc27a2, Pacc1,
Micu2, Ptpn7, Zranb3, Ebf1, Cib2, Asic3, Mgst1, Araf, Sephs2, Cyp3a23-3a1, Mif, Zp3, Mrpl28, Aanat, Acsl1, Npc2, Cops2, Marchf9, Hrg, Puf60, Scn4a, Rcl1, Pcsk7, Hadhb, Hspe1,
Gpr12, Gatad2b, Tsku, Guk1, Acat1, Ccr5, Kmt2b, Slc17a5, Adtrp, Fth1, Psma2, Taldo1, Nfkb1, Dapk1, C9h2orf69, Txn1, Peli1, Pon2, Xirp1, Pitpnb, Polr2i, Anapc2, Selenow, Cisd1, Alpk3,
Mrps5

Down-regulated or lower (274):
Nit1 Timm13 Pyroxd2 Gbe1 Vtn Ptgr1 Proc Pnrc1 Egfr Tmed7 Adi1 Lypla1 Klkb1 Ssr2 Acly Tpt1 Tmem205 Dcxr Sult1a1 Serpina3n Cyp2a2 Creg1 Plbd2 Akap8l Mtarc1
Serpind1 Pmvk Rnf19a Psme2 Cyp2f4 Lhpp Wbp1l Zfp36l1 Lamp1 Gckr C10h5orf15 Gjb1 Eif5 Cavin3 Itpa RGD1565889 Fetub Orm1 Fads2 Bsg Hacl1 Kynu Otc Lamtor1 Amfr
Gnmt Ftcd Slc19a2 A2m Plg Comt Cxxc5 Furin G6pc1 LOC120101643 Echdc2 Cideb C2 Gamt Uso1 Mvd Retsat Apoe Prodh2 Yipf5 Pck1 Akr1a1 Ccdc47 Bnip3l Grhpr
Pts Rpl12 Fabp1 Nt5e Pigr Osgin1 Gchfr Marchf6 Cyp51 Rnase4 Timm23 Scp2 Rnf128 Kdelr2 Oaf Sc5d Hhex Use1 Dram2 Ubl3 Cxcl12 Dhtkd1 Ang Rida Pdia5
Trak1 RGD1565157 Lipc Dpagt1 Fndc3a Ei24 Cpb2 Rarres2 Tsc22d1 F5 Atp5mc1 Ahcy Tst Sdhb Adh1c Maob Nfib Erlin1 Abcb11 Rpl35a Serpina10 Ttn Cuta Nfatc4 LOC679725
Ca3 Tspan12 Azgp1 Haao Mpnd Kat2b Dgat2 Diaph1 Ube2r2 Cul3 Serping1 Gch1 Insig2 Hspa5 Pxmp2 Cp Irf2bpl Erp29 Ccs Ammecr1l Ypel3 Serp1 Clu Ldha Nrep
Stard10 Nit2 Gsta2 Prph Micos10 Mrpl16 Ece1 Rps11 Acp2 Rps8 Rbks Apoa5 Ndufa5 Stt3b C5l1 Rpl10 Cdc42 Arap1 Slc22a18 Vegfa Lrp1 Tnfsf12 Cdo1 Sdc2 Slc66a2
Srsf5 Ddc Apoa1 Rps6 Slc38a3 Dnase1l3 Ppdpf Alad Nipsnap3a Pc Slco2b1 Ugdh Cdh1 Apcs Prkd3 Cib1 Gucy1b2 Spp2 Fam3a Cd74 Lamtor2 Aspg Arl1 Stac3 Fmo1
Aldh6a1 Col18a1 Nipsnap1 Fbxo9 Psmb4 Manf Prdx1 Acadm Abcc2 Cebpa Rhog Upb1 Apoc1 Adhfe1 Ssr3 F10 Slc37a4 Nme2 Akr7a3 Srd5a1 Nr1h4 Nsdhl Ctsl Hmgn1 Atp5f1c
Lcat Mpc1 Sigmar1 C9 Serpina3m Urah Kank1 Gsta3 Atp5mc2 Swi5 Acp3 Gcgr Pemt Plpp3 Fbp1 Pdia3 Depp1 Ccl6 Cpt1a Tmem97 Znrf1 Tmem50a Ccdc126 Sult2a1 Rheb
Psma6 Tmbim6 Nfe2l2 Carhsp1 Hsd17b6 Tmem53 Wbp2 HSD3B Serpina3c Enpp2 Papss2 Hao2 Cdc50a Slc25a30 Apoa2 Abcc6 Amacr Cops9 Tars1 Mgat4b Farsb Tmem176a Arhgef19 Anapc11
